# BRD-K94277689

Organism: Homo sapiens
Source: Harmonizome dataset LINCS L1000 CMAP Chemical Perturbation Consensus Signatures
Set type: small molecule perturbation
Association: gene-small molecule associations by differential expression of gene following small molecule perturbation
Measurement: gene expression by L1000 assay

Increased expression (265):
RBM6, ZNF16, ZBTB3, ANO3, PARP16, N4BP2L2, NUP214, POLR3B, ZSCAN9, ALDH3B2, QRICH1, NUDT2, FAF2, PLEKHA8P1, SFMBT1, RBM5, TLR3, ZFP64, MEIS2, GAN, CARD8, ZNF304, TKTL1, JADE3, CACNA2D3,
APOL6, EIF5A2, SKIL, SCUBE2, ZNF34, SPECC1L, ZNF8, RPUSD2, CYP2J2, INTS14, PARP6, MDC1, ZNF492, SMARCC1, HTR4, REPS2, RYR2, IL9, LANCL2, ORC1, ADAR, SEMA3F, GPRASP3, ZSCAN16, THAP10,
ZNF227, PTGES3, FAM186A, FMO1, RAD51, KIF13A, AEBP1, ZKSCAN4, ZSCAN32, ADPGK, TGS1, PTPN13, ROR2, MARF1, ZNF544, SP140L, PCLO, BRD8, CEP55, CTLA4, ENDOU, SLC4A8, KLHL9, XPO4, ZNF83,
KIF15, ALDH5A1, ZNF419, ATG13, CILP, CDCA4, ZNF180, ZNF675, TMEM35A, PARP2, MAN2B2, ZNF174, BLM, HBS1L, IK, RARS1, NOX4, ATP6V1E1, ARHGAP1, TRIM52, FOXJ2, ZSCAN31, PARN, ZNF204P, ZNF184,
SYBU, ZNF682, TMPO, STARD5, HSD17B4, BRCA1, EPN3, SKA1, LAMP5, NR2C2, CCR4, NEK3, LINC00474, IQCH, ZBTB39, ISOC1, FYCO1, EPHX3, SLITRK2, HAL, FAM111A, SNRPD3, ZNF329, P2RY1, MED7,
FBXL7, DMD, TRANK1, KCNAB1, PTENP1, NEIL3, PKP2, HLA-DRA, TBP, ZNF35, RAD52, FHOD3, FGFR3, DLGAP2, ZNF211, CCP110, KIF18A, CASC3, GTF2E1, TRIM68, ZNF350, ZNF337, ZC3HAV1, ATAD2, TRIM21,
H1-5, TMEM127, ERMAP, FAM174B, MCM3AP, AUNIP, SHCBP1, FAF1, EIF3H, ZNF208, EZH1, ZNF816, DGKE, PDZRN4, SNX10, TRIP12, NFYB, GRM5, AQR, GDAP2, MAT2B, ZNF45, GPATCH2, WNK1, TULP4,
RUNDC3B, CNOT4, TCEAL2, RADX, JAK2, SMG8, TMEM45A, NT5DC3, HERC5, NCAPD2, UBA7, ACTR8, TRAIP, ASB7, VTCN1, PRDM10, ADGRG6, TYRP1, ZNF177, MGAM, PSMC1, MYB, WWP1, ADAP2, POLR1HASP,
TRIM38, NSUN3, PCTP, ZC3H4, CEP57, NEK4, DROSHA, IL10RA, FARP2, YY1AP1, UBAP2, HNRNPC, MOB3B, WT1-AS, ZNF134, CSTF1, KLF8, TMEM144, DYRK4, MCM5, FCF1, BANP, COQ6, ZNF571, ZNF629,
IFNA14, MLANA, CORIN, KCNMB4, R3HCC1L, RAB30, HOXD1, IDI2-AS1, ZNF391, MARS1, ZFX, GSTT2, ZNF7, CWH43, ZNF770, LYPD3, BRAP, SDS, CDC16, VPS39, MTFR1, PPP1R3C, CYP7B1, IFIH1, CYP2B6,
SAYSD1, CNOT6, TFAP2C, ZNF671, CNOT9, FOXJ3, CDC23, SEC14L1P1, SQOR, BNC2, BTNL2, SETD4, ERO1B, FOXA1, PDGFRL

Decreased expression (244):
GNA11, CLDN5, PAPPA, CACNG5, NAA15, MAPRE3, ADAM15, FAM131A, GPR37L1, ACTB, TIPARP, PPP4C, GSR, CSF1, FPGS, DUSP6, CENPB, HIF1A, VPS37B, CXCL8, PXDC1, KANK3, DLGAP4, GRAP2, LRP6,
ICOSLG, RALGDS, MAP1B, MPG, CNKSR1, PDZD7, ESF1, METRN, TNFAIP1, CCDC85B, G0S2, HTRA2, SERPINE1, AK1, CACNA1G, ADAM9, MAPK8IP3, MRPL12, PCDHGA3, FTL, GABRD, CHRNG, RASA3, ABCC3, ZBTB18,
IL17RC, SNAI1, FAM107A, RAP2A, PFN1, ARHGAP12, STUB1, KCNQ1DN, IER3, GREM2, CPPED1, DVL1, AQP6, MAP1LC3C, S100A3, STK17A, PPP2CB, LIF, SDC2, KDM5B, APOA4, CRTAP, SEPTIN9, HEG1, DDX51,
HNF4A, CLCNKB, GRK5, FOXA2, S100A6, SSBP2, CCDC28B, ZFP36, ENG, SMURF1, GLRA2, PNPLA3, RAB35, RFTN1, DEXI, DOK4, CLASRP, KCNC4, EPAS1, GMCL1, ARSD, SLC38A7, SLC2A6, FOXI1, SLC9A5,
NGF, SMARCA1, TLE1, TRMT1, KRTAP1-1, SLC29A2, ARPC5L, UTP18, FERMT2, TFF2, OR10H1, GLS, ARRB1, CLSTN3, TPST2, BMERB1, MATN1, SMAD7, KCTD12, DLST, ATP6V0A4, EDEM3, CDA, AQP4, CDK10,
SLC20A1, ZIC1, DENND6B, STAG2, CORO2A, GNG11, GOLIM4, BTBD2, LMNA, CHD9, NHERF2, PCDHGA10, LRP5, CLCF1, GSN, PRMT7, FHL3, CCL21, COL4A1, JUN, UXT, TMEM259, CDC50A, TWF2, ZBTB38,
TPM1, HNRNPA3, MAFK, NIP7, OPRL1, TM4SF20, MSI1, NFKBIA, NSMF, DRG2, AQP5, PLIN3, ZC3H12A, NTS, GRTP1, ARMCX3, PSMG1, KLHDC3, HOOK2, EGFL7, ARSJ, PHACTR2, LEPR, YES1, KAZN,
NOVA2, MAFF, MDFI, NEUROD1, CRX, KCNQ3, TRO, ASIC4, TRAF4, MCAM, GPR20, GTPBP4, OSBPL3, MILR1, NME7, ICAM1, DBNDD1, CHI3L2, SMC3, EXTL2, SPRY2, CAPN15, CHST7, DNASE1, CTNS,
TBX6, OXSR1, NR0B2, LSM14B, MAPKAPK2, CSF3, ASB6, RAB7A, EEF1AKMT2, RGS6, PPARA, TMEM204, HAND1, BIN1, CORO1B, AGT, CTSZ, ST6GALNAC4, APC2, STXBP1, TUBA4A, COL4A2, AP1S1, CCND3, TRIM31,
EFHD2, DMBT1, SLC52A1, FHOD1, PRPS1, ABHD17A, ARMCX2, ALX3, MAPK6, TNIP1, IBA57, MXRA7, ZEB1, IL11, RIOX2, CXCL2, GDF5, HIP1, CSNK1G2
